Organism: Homo sapiens
Source: Enrichr library L1000 Kinase and GPCR Perturbations
Set type: genes differentially expressed after knockdown, knockout, mutation or overexpression of the named gene
Resource: https://clue.io/

Up-regulated or higher (300):
DDX28 CAPN11 NT5DC3 MATK MAPK11 SIGLEC6 NRDE2 NR5A1 IL10 ACOXL YY2 ZNF407 CCNT2 GDAP2 CHRNB3 DRD1 ZNF442 ZNF613 AGBL3 RALGAPA1 H3-4 SCN2B PDE6C PPIL6 ANKRD53
CFAP46 ZNF3 ITGA9 IGSF9B AANAT NIPAL3 TBK1 THPO OR6A2 RBM26 CCAR2 SATB1 IFNA6 DLGAP1 GOLGA8G INCENP GRIK4 FLJ13224 CDK5R1 MTF1 BAIAP2 MLNR DAGLA SLC49A3 KIAA0408
H2BC14 PLEKHH3 CEBPB FUBP1 ARL2BP SUGP1 INPP4A RNF216 FBXL18 TTC22 SEMA3D CHRNB4 CAPN5 EFCC1 KPNA6 IFT38 C5AR2 TAF6L ZNF549 ADRA1A PDZD7 PATJ CHD2 CCL27 IKZF1
COLQ SLC2A4 NEUROG3 AGFG1 GRIN2B TRIM33 EPS15L1 FOXD3 PMCHL1 RNF6 TAS2R16 NUFIP1 ARHGEF12 ZBTB1 CHD1L GLRA1 DUSP7 CDC14A OR2W1 ADAMTS20 RASAL2 GP6 RIMS2 ZNF225 OR2J3
FETUB BTG4 OR3A1 DUSP6 PIK3R3 TLX2 LOC257152 ANKRD26 ZNF460 ZNF81 H2BC11 GFM1 ZNF440 BRSK2 MCF2 MAU2 TAOK2 STMN3 ZNF674 LMO7 TGFBRAP1 STAT2 C1orf21 KIAA1661 DIS3
CDKAL1 IGH NPPC TXK H2BC3 ZNF668 IRGQ LGALS13 SPICE1 LOC100507164 SLC7A4 PTH ZNF45 RPS24 TRPM1 RAB7A TPP2 SOX1 FGF21 SIN3B DLX4 SPR JAK3 CRYBA1 DELEC1
SLC37A1 ZCCHC14 CSN2 KAT6A PCDH11X NPBWR2 L3MBTL1 NAA60 DCLK2 GPR68 CCDC87 VENTXP1 MYB ZNF749 GNL3LP1 CNOT4 POU3F3 BTBD18 ZNF287 ITSN1 GHSR PACC1 OR2J2 NRP2 ARHGEF11
SUV39H2 LNPEP ZNF235 WNT11 CC2D1A PCYT1A PPP4R4 ABL2 RPL37 GCNT4 FKRP LARGE1 FCGR1A GOSR1 GNAT1 SPRYD7 MTSS1 AKAP5 NPY2R KCNV1 LOC100130354 ASCL2 SCRN3 ANKRD40CL NAG18
LCOR SIKE1 CLOCK AMBRA1 AAK1 RNF31 RADX ABCD2 FBXO22 CTDSPL H1-5 C3orf36 ASIC3 FSCN2 EXOC6B ZNF263 PPFIA3 OR7A10 PLXNA2 MDM2 RGS12 ADAM3A LOC57399 RFX3 ATXN3L
USP2 RAD21L1 LIG4 KIF24 AP4E1 PPP2CB MYO7B GUCY2C SAA3P MAT2A PPBPP2 CEP41 TMOD2 CAMK4 P2RX2 H3C12 PFKFB2 REPS1 PCDHA3 KDM4A FOXJ3 RAVER2 EDN2 ZNF343 GPLD1
NPVF TULP2 MYO5A AP3B2 KIF3A IFNA8 GRM7 TLL2 DOCK5 GCM1 RGL1 NSUN7 CNNM2 KCNK13 GABPB1 BPY2 IDUA PHLPP2 OTOF DRC8 GARNL3 MGC2889 SYCE1L MPL CASP2
RRS1 CDKL5 MCPH1 KIF25-AS1 FAM13C ZNF324 ZNF221 ACSL6 HNRNPA3P1 NOX3 PDE12 IL27RA CLDN17 B3GALT5 NEUROG2 ZNF550 RS1 ITSN2 STX6 TRMT44 ZBTB3 RAD54L2 PRDM9 CTAGE11P TAOK3

Down-regulated or lower (300):
FANCA, LINC01565, OR7E24, MKS1, BCL2L10, ESPN, NTN3, HJURP, HDAC3, SLC28A1, GLP1R, ARL3, CACTIN, RBBP9, PIGO, DTNB, RPS3A, GTSE1, NR6A1, VIPR2, HOXA2, SYT12, ARR3, DSN1, CLCN1,
RPL21, GJA8, ACADS, LMO1, FKBP1A, SLC25A14, GJA9, DIO3, LGI2, FAM66D, HCN2, CETN1, MTHFR, DSTNP2, DNAJC16, TAFAZZIN, KCNJ5, CLTCL1, PRKAA2, KIF22, SLC7A5, CEND1, TRMU, PCDHB1, NUDT7,
RAB30, GABRR2, FOXC2, TWF2, RPL10, ACTR5, IRGC, SIRPB1, LOC100134713, QTMAN, KSR1, LY6G6E, TMCO1, SEC24D, KCNC3, ZIC4, CIB2, NDUFA2, TROAP, C22orf46P, SPN, ERCC8, KIF20B, ZNF76, U2AF2,
CZIB, JPT2, INE1, EPB41L5, GPN3, DRICH1, EPCIP, KCNJ14, ZNF335, RPSA, TRPM8, TM9SF1, SSR2, RHO, A4GALT, SLC10A3, RAD51, SNTG2, DNAAF8, CDKN2A-AS1, CRYGC, WDR25, FAM149B1, RAD17, VPS50,
CYP1A2, TUBA8, ARL1, NPFFR1, GPR32, OCLM, SCAND2P, KCNJ9, GNB3, NUP88, MMP24, IMPG2, CDK7, HGC6.3, HAND2, SHH, EFCAB11, TBX10, OSM, PSMC3IP, BET1L, CDC25C, SHPK, NKX6-1, IBA57,
IL5RA, AP5S1, FPR1, HTR6, CCDC57, NUBP2, CHRNB2, GPR25, SLC37A4, MBD2, C1orf159, ENOX2, POFUT2, NUP214, DPYSL4, CCDC15, KRT83, TBX6, TRIP4, ABCD4, DTYMK, ATG10, GEMIN7, FHL3, POU2F2,
FUT5, GMEB1, TIMM17B, NBR2, SEMA6B, IL11, CFAP70, OXA1L, F2RL3, ZNF384, BEST1, RECQL5, LENEP, SZRD1, MAP3K10, NAA80, BNIP1, MADCAM1, RNF2, RPS12, ETV3, PIWIL2, GRK1, PCDHB13, DDX51,
MRPS12, CRHR2, NUP54, CST8, CRYBB3, RBPJL, ADRB3, KRTAP5-8, ADGRE3, TRIM25, ZNF280B, CFAP410, SLC25A6, SPINT3, CROCCP3, ZNF609, PKD2L1, PCDHB12, SPAG5, LMAN2, CHMP4A, TRMT9B, POLR3F, DRG2, JPH2,
AURKC, LILRB3, FTL, PLK4, NCAPG, SIGLEC7, NME1, APH1B, ALDH1A1, IKZF4, C14ORF56, NYX, NADK, OR12D2, CRX, ASMT, ACAD10, PRSS1, C10orf95, ADAMTS13, RPL27, FAM3A, ELP4, HEMK1, OR1F1,
MYH15, TSR2, MYF6, NUDT2, HOXB3, SLC39A9, BRD7P3, CNGB3, CTPS2, EYA3, KHDRBS1, ZCWPW1, LOC100130741, SOAT2, SLC6A7, CDH22, PDCD1, OBSCN, TRPM3, MBOAT7, PRKACG, SNHG20, DERL2, CHRND, PDSS2,
DOLPP1, CENPM, CNGA3, BCL2, S100A5, TTC38, EPOR, HEXA-AS1, PDE3A, GTPBP1, GZMM, RPS6, FAM186A, TUB, PSMD9, PAX1, AMELY, HTR1D, PGM3, RGS7, HROB, THOC5, KRT19P2, SLC24A1, NCAPH2,
PRSS53, MYOD1, POLR2L, PROP1, SCNN1G, CCNB2, MINAR1, SCIN, GJC2, PDGFB, RPS15A, NDST4, PLSCR1, NPPA, ECH1, ADAM20, PRY, MAFK, PCBD1, IGHG1, LMX1B, CEACAM3, LOC80054, TNNI3K, CDH15

Set: PRKCA knockdown 96h A549
